Mir-34A Mir-34B Suppress Apcmin GSE84138 1
Mus musculus, Enrichr library RNAseq Automatic GEO Signatures Mouse

Study: GSE84138
Set type: genes differentially expressed between conditions of a GEO RNA-seq study

Up-regulated or higher (250):
Gm16011, Slc14a1, Ggt7, Vwf, Adarb1, Ttll4, Fzd4, Rps15a-ps5, Gm13841, Gm7809, Asah1, Rbpj-ps3, Cap2, Zfp292, Ust, Sall4, Rhobtb3, Cdh5, Cit, Ubash3b, Rassf9, Sync, Atp8b5, Myo5a, Hcn1,
Cemip, Gm6254, Gatm, Mki67, Gm9938, Gdpd3, Epop, Lyz1, Sh2d7, Map1a, Tmem200a, Atp1a2, Lypd6, Gm12888, Cma1, Pde10a, Ntn1, Cfap74, Rttn, Synpo2, Speg, Dgki, Nipsnap1, Strip2, Cacna1c,
Pik3r5, Zbtb35, Jcad, AC182748.3, Ctxnd1, Arhgap19, Aunip, Ncapg2, Abca2, Igfbp6, Hs6st2, Arsi, 1700030C10Rik, Adgrf5, Hells, Hip1, Plxna4, Sp6, Cd59b, Map3k6, Tmed8, Dlc1, Ascl5, Bmp2, Gbp2b,
1110002E22Rik, Niban1, Nrxn2, St18, Ltbp1, Prom1, Nt5c1a, Dsc3, Cacna2d2, Gpd1l, Gm10709, Gm17709, St8sia5, Plekhg1, Kctd7, Ogn, Cav1, 5730507C01Rik, Gm8210, Spib, Rere, Gm14412, Lepr, Acot7, Fbxo44,
Pla2g4c, Nhsl2, Mgarp, Tnfrsf9, Gm10359, Trpc3, Axl, Nudcd3, Purb, Defa40, Gldc, Asb18, Nid2, Gm6750, Ptprm, Nebl, Dtna, Exd1, Tfrc, Flt1, Ccn3, Piezo1, Prrt4, Foxred2, Cspg4,
Nopchap1, Parvb, Olfm2, Trpm5, Reg4, Grb10, Trpm6, Gpihbp1, Mid1, Ttc9, Pou2f3, Gng13, Samd5, Nxpe3, Fbxo2, Scnn1b, Wnt10b, Adm, Itln1, Map1b, Tgfbi, Rnf157, Tmem100, Igkv11-125, Ang4,
Fads2b, Ankrd1, Igkv4-90, Ak4, Tgfb2, Gm10167, Bmx, Fam131c, Hirip3, Bend7, Jag2, Csf2rb2, Sox12, Uggt2, Cxcl14, Rbpms2, Tshz3, Mtmr7, Gm20521, Lamb1, Jam3, Kcnj5, Tspan2, Usp31, Fabp5,
Nup153, Rps15a-ps8, Znf41-ps, Kcnc3, Clspn, Reck, Gm8146, Gm12671, Bnip3, Ptgs1, Rgs2, Lrrc8c, Fgfr1, Synm, Ccdc89, Adam12, Nos1, Zfp97, Hmga1, Irx5, Fam78b, Nptxr, Igfbp3, Prodh2, Cd200,
Zeb1, P4ha2, Tubgcp5, Pds5b, Rhpn1, Pcna-ps2, Btaf1, Npy4r, Bdp1, Msln, Npcd, 3110070M22Rik, Siglec1, Gm43442, Gsx2, Dpysl5, Fermt2, Rgs13, Gfod1, Gnb3, Syngap1, P4ha1, Chst1, Gpi-ps, Sec23ip,
Nab2, Xpo4, Hmga2, Adgrl1, Ddr2, Vps37a, Gsdma, Foxf1, Apbb2, Gal, Tecpr1, Il33, Atad2, Gm9923, Col22a1, Nup210, Hmgn2-ps, Gm4989, Wiz, E2f7, Zbtb47, Slc16a14, Dclk3, Pvr, Col6a5

Down-regulated or lower (248):
1700020L24Rik, 2200002J24Rik, 6330549D23Rik, A530084C06RIK, Aadac, Abhd14a, Acaa1b, Acad10, Acads, Acat1, Adgrv1, AI429214, Alad, Alkbh6, Dao, Apol7e, Arpc1b, BC017158, Bfsp1, Ca8, Camk2b, Camta1, Capn3, Capza1, Cblc,
Ccdc170, Ccdc190, Cd14, Cd74, Ces2b, Cfhr2, Cfhr4, Ciita, Cnbd2, Cpq, Cst6, Ctse, Cxcl11, Cyb561d2, Cym, Cyp4f15, Dctn5, Dhrs7b, Dnah8, Dock3, Eif1ad, Enkur, Fam171a1, Fam221b, Fam241b,
Fancc, Fbxo6, Fcgrt, Fis1, Foxq1, Galk2, Gas2l1, Gfus, Glo1-ps, Gm10036, Gm10073, Gm10182, Gm10617, Gm12901, Gm13123, Gm14292, Gm14419, Gm15195, Gm15793, Gm18551, Gm21983, Gm2427, Gm28040, Gm2897, Gm31520,
Gm5288, Gm6344, Gm6594, Gm6882, Gm7125, Gm8213, Gm8494, Gm8520, Gpr22, Gpx1, Grtp1, Gsta2, Gsta3, H2-Aa, H2-Ab1, H2-DMa, H2-DMb1, H2-DMb2, H2-Q4, H2-Q6, H2-Q7, H2ac19, H2bc21, Haus5, Hdhd2,
Hdhd3, Hmga1b, Hmgcl, Hmgcs2, Hrh1, Hsd11b2, Hsd17b13, Hsd17b2, Hsd3b2, Hsd3b3, Ighv1-12, Ighv1-33, Ighv1-37, Ighv1-76, Ighv1-84, Ighv2-3, Ighv3-8, Ighv5-1, Ighv5-15, Ighv5-17, Ighv5-4, Ighv5-6, Igkv1-135, Igkv2-109, Igkv3-7,
Igkv4-59, Igkv5-37, Igkv6-15, Igkv6-20, Igkv9-129, Inafm1, Ing4, Itgax, Kdm2b, Klrh1, Krt12, Lax1, Lingo4, Lmcd1, Lrmda, Ltb, Ly6c2, Ly6d, Ly86, Mapkapk3, Mcee, Me3, Mgst1, Mindy1, Mmp28,
Moxd1, Mrpl3, Ms4a1, mt-Nd3, Myl7, NAT6, Nme6, Nnt, Nr0b2, Orai1, Pam16, Paqr8, Pax6, Pcsk6, Pde9a, Phactr4, Pink1, Pir, Pisd, Pkdcc, Plac9, Plbd1, Plekhn1, Pnpla7, Preb,
Prr22, Prss22, Prss8, Psmb1, Psmb8, Psme1, Psmg3, Pycard, Pyy, Rbfa, Rbm42, Rec8, Relb, Ripk3, Rnase6, Rnaset2a, Ros1, Rpl10-ps6, Rpl19-ps11, Rpl29, Rps13-ps1, Rps15a-ps6, Rps15a-ps7, Rps2-ps10, S100a1,
S100a5, S100b, Sat1, Sbsn, Sdsl, Sec11c, Serinc2, Serpina9, Shisa5, Slc17a4, Slc22a1, Slc25a20, Slc6a12, Slc6a9, Slfn2, Slitrk6, Slx1b, Spats2l, Spsb2, Sqor, St6gal1, Strc, Tap2, Tbc1d17, Tbc1d4,
Tex12, Tinag, Tmem147, Tmem175, Tmem254, Tmem54, Trac, Trex1, Triml2, Tstd1, Ttc34, Ttll6, Ubd, Unc5a, Urah, Xcr1, Ywhaq-ps1, Zfp160, Zfp268, Zfp429, Zfp456, Zfp696, Zfp874a
